Gene set: C57 Bl6N Ppm Adequate GSE137205 1
Species: Mus musculus
Database: Enrichr library RNAseq Automatic GEO Signatures Mouse
Study: GSE137205
Set type: genes differentially expressed between conditions of a GEO RNA-seq study

Up-regulated or higher (250):
Abcb1a, Abcb4, Abcc3, Abcd2, Abtb3, Acnat2, Acot2, Acot3, Adamts9, Adora1, Aldh3a2, Alg2, Ano6, Ano8, Aoah, Aox1, Ap1s3, Apcs, Apobec3, Arhgap17, Asic1, Atp10d, Atp8a1, Baz2b, Bbs2,
Brca2, Btbd8, C3ar1, Cadm1, Camk2d, Cblb, Ccdc14, Ccdc191, Ccnb2-ps, Cd180, Cd300lb, Cd68, Cep78, Ces1g, Cfap410, Chd9, Chmp4c, Ciita, Cmklr1, Cnbd2, Col12a1, Cpt1b, Csf3r, Ctps1, Cxcl10,
Cxcl9, Cxcr6, Cybb, Cyp2a4, Cyp2b9, Cyp2c38, Cyp2c39, Cyp3a59, Cyp4a14, Ddit3, Dennd3, Dgkh, Dock7, Dop1b, Dsp, Eda, Eda2r, Eif2ak4, Elmo1, Emp2, Entpd5, Epb41l1, Ephx1, Erhrt-ps, Ermp1,
Exoc4, Fanca, Fgd3, Gal3st1, Gclc, Ggct, GM10040, Gm12258, Gm28036, Gm44845, Gm57858, GM9864, Gnptab, Golph3l, Gpat3, Gpc1, Gpr39, Gprasp1, Gramd1b, Gsta2, Gsta4, H2-Q1, H4c17, Hes1, Hexim2,
Hip1, Hk3, Igsf11, Igtp, Il18rap, Il1b, Impact, Inhbe, Ints4, Irf1, Irgm2, Klf10, Lcn2, Lgals1, Lhfpl2, Lrrc39, Lrrc61, Ltbp3, Ly75, Map3k12, Map3k14, Marco, Marveld2, Mbnl3, Mcm8,
Me3, Miga1, Mlst8, Moap1, Mob3a, Ms4a4b, Mthfd1l, Mtor, Mvb12b, Myo1d, Nav1, Ncapd3, Nfrkb, Nln, Nqo1, Nt5e, Nup42, Oas3, Osbpl7, Osgin1, Pacs1, Parp14, Pcsk5, Pdzrn3, Pelp1,
Pim1, Pkhd1, Plcb2, Pld1, Pld4, Plpp5, Pls1, Pparg, Ppl, Ppp1r18, Ppp4r4, Prdm11, Prkab2, Psd4, Ptafr, Tep1, Ptprm, Rad18, Rag2, Rap2b, Rasgrf2, Rasl11b, Rassf1, Rdh9, Rec114,
Rgs2, Rnf213, RP23-417L14.6, Runx1, Sass6, Sco2, Selplg, Sema3b, Sh2d4a, Slc12a9, Slc16a4, Slc16a5, Slc16a7, Slc1a4, Slc22a27, Slc26a2, Slc35f2, Slc39a5, Slc48a1, Slc4a4, Slc60a2c, Slc7a8, Slco1a4, Slfn8, Sorl1,
Ssc4d, Stard9, Steap2, Syne1, Synpo, Sytl5, Tamm41, Tcerg1, Tcf24, Tenm3, Themis2, Tln2, Tlr1, Tlr2, Tlr3, Tlr5, Tmc3, Tmem138, Tmem175, Tmem176a, Tmem51, Tmem62, Tmem88, Tmem98, Tox,
Trem2, Trrap, Ttl, Tymp, Uba6, Uba7, Ubqln2, Ugdh, Uggt2, Unc119, Vav1, Vldlr, Vnn1, Wdfy1, Xxylt1, Xylb, Zbtb34, Zfp28, Zfp667, Zfp791, Zfp866, Zfp9, Zgrf1, Znfx1, Zxda

Down-regulated or lower (247):
Abcb1b, Abcb9, Adamdec1, Adgrf1, Adh6-ps1, Adprh, Aldh16a1, Angptl6, Antkmt, Apoc2l, Arhgap10, Arhgap26, Arl10, Arl4d, Arl6ip6, Armcx1, Aspscr1, Tat, Avpr1a, BC005624, Bloc1s4, Bmp4, C2cd4d, C6, Cabyr,
Carmil1, Ccdc124, Ccdc28b, Ccdc51, Ccdc85b, Cd207, Cebpb, Cebpd, Cela1, Ces4a, Chic1, Chmp7, Cimap1b, Cldn14, Cmtm6, Colec11, Creld2, Cry1, Cspg5, Ctrc, Cyp2c70, Cyp2d41-ps, Cyp2j6, Cyp4a12b, Cyp4v3,
Cyp7b1, Ddit4, Dexi, Dusp1, Dusp28, Dusp6, Edf1, Eif2b2, Eif4ebp3, Errfi1, Etnk2, Fam174b, Fam228b, Fam3c, Fkbp2, Fkbp4, Fos, Foxa3, Fst, G6pc1, Gadd45g, Gapdhrt, Gask1a, Ggnbp1, Gm10642,
Gm10644, Gm10985, Gm14288, Gm14387, Gm14403, Gm14419, Gm15280, GM20678, Gm21988, Gm6293, Gm6710, Gm826, GM9747, Gna14, Gpat2, Gpr137, Grap, Grcc10, Grem2, Gstp1, H1f2, H1f4, H3c6, H4c18, H4c4,
H4c8, Hcrtr2, Hes6, Hhex, Hmg20b, Hps6, Iah1, Ier2, Ifitm1, Ikzf5, Il11ra1, Insc, Jchain, Jun, Elk1, Kcnk10, Klc4, Klf2, Lifr, Llph-ps2, Lrp2, Lrrc15, Lrrn3, Lurap1l, Mafb,
Magohb, Mcm10, Megf9, Mipol1, Mlf2, Mllt11, Mrm1, mt-Co2, Mup-ps12, Mup-ps13, Mup-ps14, Mup-ps17, Mup-ps20, Mup-ps7, Mup12, Mup13, Mup21, Mup5, Mup7, Mup8, Mycn, Ndufs7, Nfkbia, Nhej1, Nnmt,
Nrn1, Oaz2, Odc1, Ogfod2, Omd, Pam16, Pdhx, Peg10, Pfdn6, Pim3, Pin4, Pkdcc, Plac9, Plin5, Polb, Polr2c, Ppp1r10, Ppp1r3g, Pptc7, Proser2, Prxl2a, Psenen, Rab1b, Rab4a, Rab4b,
Rbm4, Rbm8a, Rgs4, Rhbg, Rnaseh2c, Zfp36, RP23-218K15.5, Rprd1a, Rps26, Rtn4ip1, S2bpcox16, Scara5, Scly, Sdf2l1, Sdr9c7, Sdsl, Selenbp2, Serpina12, Serpina1e, Serpina3c, Serpina9, Serpine2, Slc15a5, Mup1, Slc25a25,
Slc39a11, Slc50a1, Smpd2, Socs4, Srd5a1, Strap, Sucla2, Syf2, Tbc1d10a, Tcim, Tedc2, Tk1, Tle1, Tmcc2, Tmem120b, Tmem160, Tmem254, Tmem9b, Tmx4, Tpgs1, Tsc22d3, Tspan7, Tspyl4, Tst, Txn2,
Ube2s, Ubtd1, Ugt2b1, Ugt2b37, Ugt2b38, Urad, Vamp5, Vgll4, Wnt5b, Wrap73, Wsb1, Xirp1, Yod1, Zbtb11, Zbtb41, Zdhhc16, Zfp1003, Zfp141, Zfp235, Zfp597, Zfp982, Zng1
